Organism: Homo sapiens
Source: CM4AI KOLF21J CRISPRi Gene Perturbation Atlas, Harmonizome

Up-regulated genes (243):
ABCA8, ACTL8, ADD3, ADH6, AKAP14, ALX3, AMOTL2, APOBEC3A, APOL3, AQP9, ARG1, ARIH1, ARMCX5-GPRASP2, ARMH1, ASIC3, ATP1A4, ATP2B3, BCKDHB, BCL2L15, BDKRB1, BMP8A, BRSK1, BSX, C11orf87, C11orf97,
C2CD4A, C5AR2, C9orf85, CA5A, CABP4, CACNA1I, CARD6, CASQ1, CATSPERD, CATSPERH, CCDC88C, CCN2, CCNI2, CCR9, CD180, CD2AP, CD38, CFHR3, CHAT, CHODL, CHRM5, CHRNG, CHURC1, CIMIP3, CLCA1,
CLRN2, CNTN6, CREB3L3, CRIP1, CSN3, CTSS, CYBB, DDX43, DEFB135, DLG1, DMRTC1B, DNAJC5G, DOK2, DUOX2, EDA2R, EGR2, ELP1, EMILIN1, EMX2, EXOC3L4, FAM209A, FAM90A24, FBLN7, FCER2, FER1L6,
FGF6, FGFBP1, FMO1, FSCN2, FSHR, GALNT13, GALNTL5, GCNT3, GDF15, GGT5, GH2, GJA3, GLUD2, GMFG, GOLGA6C, GOLT1B, GPR132, GPR75, H2AC19, HES2, HIGD2B, HK3, HORMAD1, HRK, HSD17B13,
HSPA4, IDO2, IHO1, IL17RD, IQGAP3, KAZALD1, KCNA5, KCNK4, KCNT1, KDM6A, KLK4, KNDC1, KRT15, KRTAP5-11, L3MBTL4, LIPC, LOC102724877, LRRC38, LRRC72, LTB4R2, LYPD4, MACF1, MAGIX, MAP6, MDFIC,
MEOX1, MFAP5, MGP, MID2, MMP12, MORN4, MPL, MUC20, MYADML2, MYOM3, MYPN, NANOS2, NCR3, NDP, NDUFA6, NKX6-1, NLRP7, NOL3, NPIPA3, NPPA, NUDT19, NUGGC, NXPH4, OCRL, OR10AG1,
OR2A25, OR2AG1, OR2B6, OR2D2, OR52K2, OR56B2, OR9K2, OTOGL, P2RY2, PARP3, PAX8, PCDHB11, PDSS2, PEAK3, PEBP4, PGBDF, PGR, PHKB, PIK3CB, PIK3CG, PLB1, POTEF, PPM1L, PRB1, PRSS16,
PRSS55, PSORS1C1, PTAR1, PTDSS2, PTPRC, RAG1, RBM26, RBM33, RGCC, RGPD3, RNF113B, S100A9, SCG2, SCN2B, SCT, SCYL2, SDSL, SEC14L1, SEPTIN12, SIDT1, SIGLEC9, SLAMF1, SLC12A3, SLC17A1, SLC22A16,
SLC35A5, SLC35D3, SLC35F4, SLC35G6, SLC38A3, SLC39A4, SLC5A1, SMIM5, SOAT2, SPAAR, SPECC1L, SPINK9, SPTAN1, TCAIM, TEX53, THSD1, TMEM101, TMEM119, TMEM163, TOR1B, TPR, TREH, TRIM75, TSGA10IP, TSPO2,
UBA7, UCN, UNC13A, USP53, VAV1, VWA3B, VWC2L, WFDC6, XCL1, ZAP70, ZCCHC12, ZNF366, ZNF512, ZNF577, ZNF593OS, ZNF835, ZNF841, ZW10

Silenced gene: TRNP1
